# SON KD HUMAN GSE26888 CREEDSID GENE 62 UP

Organism: Homo sapiens
Source: ChEA3 benchmark signatures
Content: genes that go up after a single transcription factor is knocked out, knocked down or overexpressed (GEO study)

Genes (322):
ACADVL ACAT1 ACOT13 ADSL AK2 AKAP12 AKR1A1 AKR1B1 AKR7A2 ALDH3A1 ALDOA ALG5 ANKMY2 ANP32B ANXA2 ANXA2P2 AP2M1 APH1A APRT ARL6IP4 ARPC1A ARPC1B ARPC5 ASF1B ASNS
ATP1B3 ATP5F1A ATP5F1B ATP5F1C ATP5F1D ATP5MC1 ATP5PD ATRAID AURKAIP1 AXL BABAM1 BAG1 BEX3 BHLHE40 BLVRB BOLA2 BST2 BTN3A2 BUD23 CAV1 CCDC47 CCDC51 CCT5 CDC123 CDK1
CDK4 CETN3 CHMP1B CHMP2A CIAO2B CIB1 CKB COMMD4 COX7B COX8A CRELD2 CRIP1 CRTC3 CSNK2B CSTB CTSA CUTA CXCR4 CYB5R1 CYB5R3 CYC1 DCXR DDOST DDT DDX39A
DLD DTL DUT DYNLL1 ECHS1 ECI1 ECI2 EDF1 EEF1G EIF2B2 EIF2D EIF3CL EIF3G EIF3I EIF3K EIF6 EMG1 EMP3 ENOSF1 ETFA FADS1 FAM50A FANCG FBL FEN1
FIBP FKBP2 FKBP3 FTH1 FTL GAPDH GGCT GINS2 GMPS GNG11 GOLGA8H GPI GPX4 GRHPR GSS GSTK1 GSTM3 GUSB H1-0 H1-10 H1-2 H2AC6 H2BC12 H2BC12L H2BC5
HADHB HAX1 HDAC1 HINT1 HLA-A HLA-B HLA-C HMGN1 HMGN2 HMGN3 HNRNPAB HPD HPRT1 IARS2 IDH3G IFI30 IGFBP3 IMP3 IMPA2 IMPDH2 ISG15 ITGB3BP JTB LIPA LSM4
LSM8 MARS1 MCM3 MCM6 MDH1 MDH2 MELK MGAT4B MIR1244-3 MLLT11 MRPL15 MRPL17 MRPL40 MRPL57 MTCH1 MTX1 MZT2A NDUFA13 NDUFA2 NDUFA7 NDUFA9 NDUFAB1 NDUFAF3 NDUFB1 NDUFB5
NDUFS2 NDUFS3 NDUFS7 NDUFV1 NEAT1 NOP56 NQO2 NUP85 OAZ1 P4HB PABPC4 PCBP1 PCCB PCID2 PCLAF PCNA PCOLCE PDCD10 PDHB PFKM PFKP PGD PHB2 PHGDH PIGP
PIH1D1 PIR PNMA1 POLD2 POLR2G POP5 PPIA PPT1 PRDX1 PRIM1 PRMT1 PRSS21 PRSS23 PSIP1 PSMA1 PSMA3 PSMA6 PSMB4 PSMB6 PSMB7 PSMC3 PSMC5 PSMD2 PSMD4 PSME1
PSME2 PTBP1 QARS RAD23A RAD51AP1 RAN RBBP4 RBBP7 RBBP8 RFC4 RGCC RHOB RNASEH2A RPA3 RPL13AP6 RPL23A RPL3 RPL36 RPL41 RPLP0 RPS2 RRAGA RRM1 RRM2 RTN3
S100A4 S100A6 SAMM50 SCD SCP2 SDHA SDHAP1 SDR39U1 SEC11A SEC13 SELENOT SF3B5 SGK1 SHMT2 SIGMAR1 SLBP SLC25A11 SLC25A3 SNRNP25 SNRPD3 SNRPF SOD1 SPCS1 STUB1 SULT1A1
SULT1A2 SURF1 TALDO1 TAX1BP3 TBCA TCEA1 TCEA2 TCEAL4 TCEAL9 TECR TENT5A TESC TFRC TIMM13 TIMM8B TMEM106C TMEM147 TMSB10 TMX1 TOMM7 TRAP1 TRIP13 TRMT5 TSC22D1 TSPAN4
TSPAN8 TUBA1C TUBB4B TUBG1 TUFM TYMS UBA1 UBB UNG UQCR10 UQCRC1 UQCRC2 UQCRFS1 UQCRQ UROD VIM VPS28 VPS51 VPS72 WDR12 YIF1A ZWINT
